# CRCGN011_HEPG2_24H:F05

Organism: Homo sapiens
Source: Harmonizome dataset Carcinogenome Chemical Perturbation Carcinogenicity Signatures
Set type: small molecule perturbation
Association: gene-small molecule perturbation associations by differential expression of gene following small molecule perturbation
Measurement: gene expression by L1000 assay

dichloroacetic-acid 2.56 um perturbation at 24 h in HEPG2 (Carcinogenome)

Increased expression (28):
CARMIL1, INPP4B, PPARG, ABCC5, MAMLD1, MYLK, NOTCH1, DENND2D, CSK, BZW2, EPHA3, DCUN1D4, MAP7, LCN2, CEBPZ, RNF167, DYNLT3, UBE2A, RRS1, FASTKD5, GPATCH8, CCNF, PHKA1, MTERF3, PIGB,
GRB10, DNTTIP2, THUMPD2

Decreased expression (30):
- ZDHHC6 (zDHHC palmitoyltransferase 6)
- ADI1 (acireductone dioxygenase 1)
- KDM3A (lysine demethylase 3A)
- USP6NL (USP6 N-terminal like)
- IARS2 (isoleucyl-tRNA synthetase 2, mitochondrial)
- LDHD (lactate dehydrogenase D)
- LAP3 (leucine aminopeptidase 3)
- TLE1 (TLE family member 1, transcriptional corepressor)
- DNAJA3 (DnaJ heat shock protein family (Hsp40) member A3)
- TCTN1 (tectonic family member 1)
- CCNB2 (cyclin B2)
- PECR (peroxisomal trans-2-enoyl-CoA reductase)
- GNAS (GNAS complex locus)
- GNA11 (G protein subunit alpha 11)
- MACF1 (microtubule actin crosslinking factor 1)
- PTPRK (protein tyrosine phosphatase receptor type K)
- LSM6 (LSM6 homolog, U6 small nuclear RNA and mRNA degradation associated)
- GDF15 (growth differentiation factor 15)
- SNTB2 (syntrophin beta 2)
- HMG20B (high mobility group 20B)
- OXA1L (OXA1L mitochondrial inner membrane insertase)
- LY6E (lymphocyte antigen 6 family member E)
- ACAA1 (acetyl-CoA acyltransferase 1)
- TLCD3A (TLC domain containing 3A)
- CSTPP1 (centriolar satellite-associated tubulin polyglutamylase complex regulator 1)
- ZNF586 (zinc finger protein 586)
- IFI6 (interferon alpha inducible protein 6)
- RNF216 (ring finger protein 216)
- GFUS (GDP-L-fucose synthase)
- MXI1 (MAX interactor 1, dimerization protein)
